# CPC007 A549 6H-ncgc00181920-01-10.0

Organism: Homo sapiens
Source: Enrichr library LINCS L1000 Chem Pert
Set type: genes differentially expressed after treatment with a drug or compound
Resource: https://clue.io/

Up-regulated or higher (67):
- ABCD3 (ATP binding cassette subfamily D member 3)
- ADH5 (alcohol dehydrogenase 5 (class III), chi polypeptide)
- AP3S2 (adaptor related protein complex 3 subunit sigma 2)
- ASRGL1 (asparaginase and isoaspartyl peptidase 1)
- ASS1 (argininosuccinate synthase 1)
- ATP6V1D (ATPase H+ transporting V1 subunit D)
- ATXN10 (ataxin 10)
- AURKA (aurora kinase A)
- BBS9 (Bardet-Biedl syndrome 9)
- BTBD7 (BTB domain containing 7)
- C2CD5 (C2 calcium dependent domain containing 5)
- C5 (complement C5)
- CCND2 (cyclin D2)
- CD81 (CD81 molecule)
- CD84 (CD84 molecule)
- CDC27 (cell division cycle 27)
- CHD7 (chromodomain helicase DNA binding protein 7)
- CHRNG (cholinergic receptor nicotinic gamma subunit)
- CLN3 (CLN3 lysosomal/endosomal transmembrane protein, battenin)
- DCAF11 (DDB1 and CUL4 associated factor 11)
- DDX60 (DExD/H-box helicase 60)
- ERC2-IT1 (ERC2 intronic transcript 1)
- FBXW10B (F-box and WD repeat domain containing 10B)
- FEN1 (flap structure-specific endonuclease 1)
- GRID2 (glutamate ionotropic receptor delta type subunit 2)
- IDH3A (isocitrate dehydrogenase (NAD(+)) 3 catalytic subunit alpha)
- KDR (kinase insert domain receptor)
- LDB3 (LIM domain binding 3)
- LGR4 (leucine rich repeat containing G protein-coupled receptor 4)
- LOC145678
- MRM1 (mitochondrial rRNA methyltransferase 1)
- NOS3 (nitric oxide synthase 3)
- NSUN5P1 (NSUN5 pseudogene 1)
- OLFML1 (olfactomedin like 1)
- P2RY14 (purinergic receptor P2Y14)
- P2RY2 (purinergic receptor P2Y2)
- PAGR1 (PAXIP1 associated glutamate rich protein 1)
- PEA15 (proliferation and apoptosis adaptor protein 15)
- PLXNA1 (plexin A1)
- PODNL1 (podocan like 1)
- PRDX3 (peroxiredoxin 3)
- PRR16 (proline rich 16)
- RBCK1 (RANBP2-type and C3HC4-type zinc finger containing 1)
- RFPL2 (ret finger protein like 2)
- RHOV (ras homolog family member V)
- SIGLEC8 (sialic acid binding Ig like lectin 8)
- SLC22A1 (solute carrier family 22 member 1)
- SLC30A10 (solute carrier family 30 member 10)
- SLC5A6 (solute carrier family 5 member 6)
- SNAP25 (synaptosome associated protein 25)
- SNCA (synuclein alpha)
- SPICE1 (spindle and centriole associated protein 1)
- SPINK2 (serine peptidase inhibitor Kazal type 2)
- SPPL2B (signal peptide peptidase like 2B)
- SRC (SRC proto-oncogene, non-receptor tyrosine kinase)
- SSTR3 (somatostatin receptor 3)
- TCF7 (transcription factor 7)
- ZNF783 (zinc finger protein 783)
- ZNF787 (zinc finger protein 787)
- ZNF79 (zinc finger protein 79)
- ZNHIT2 (zinc finger HIT-type containing 2)
- ZNHIT3 (zinc finger HIT-type containing 3)
- ZNHIT6 (zinc finger HIT-type containing 6)
- ZSCAN18 (zinc finger and SCAN domain containing 18)
- ZSCAN2 (zinc finger and SCAN domain containing 2)
- ZWILCH (zwilch kinetochore protein)
- ZWINT (ZW10 interacting kinetochore protein)

Down-regulated or lower (20):
IFNA14, GNAS, RECK, ENPP1, CCL8, DNAI2, SOX11, CACNB2, CIAPIN1, CDC14B, NR3C1, CMAS, GINS3, CCHCR1, NUS1P3, CD320, CCND3, GPR88, CTNND1, RB1
